SGI-1776
Homo sapiens, Enrichr library Proteomics Drug Atlas 2023

Set type: proteins whose abundance changes after treatment with a compound
Resource: https://www.nature.com/articles/s41587-022-01539-0

Up-regulated or higher (146):
- ABHD2 (abhydrolase domain containing 2, acylglycerol lipase)
- ADAMTS7 (ADAM metallopeptidase with thrombospondin type 1 motif 7)
- AEBP2 (AE binding protein 2)
- AKNA (AT-hook transcription factor)
- ALAS1 (5'-aminolevulinate synthase 1)
- AMACR (alpha-methylacyl-CoA racemase)
- ARHGEF26 (Rho guanine nucleotide exchange factor 26)
- ARID5B (AT-rich interaction domain 5B)
- ATF2 (activating transcription factor 2)
- ATG2A (autophagy related 2A)
- ATRIP (ATR interacting protein)
- ATXN7L1 (ataxin 7 like 1)
- BAD (BCL2 associated agonist of cell death)
- BAHCC1 (BAH domain and coiled-coil containing 1)
- BARD1 (BRCA1 associated RING domain 1)
- BRD3 (bromodomain containing 3)
- BRIP1 (BRCA1 interacting DNA helicase 1)
- CALM2 (calmodulin 2)
- CBX2 (chromobox 2)
- CCDC138 (coiled-coil domain containing 138)
- CCDC14 (coiled-coil domain containing 14)
- CCDC170 (coiled-coil domain containing 170)
- CCN1 (cellular communication network factor 1)
- CCNB1 (cyclin B1)
- CCNF (cyclin F)
- CD81 (CD81 molecule)
- CDC25C (cell division cycle 25C)
- CDC37 (cell division cycle 37, HSP90 cochaperone)
- CDC42 (cell division cycle 42)
- CDCA7 (cell division cycle associated 7)
- CENPF (centromere protein F)
- CENPP (centromere protein P)
- CENPT (centromere protein T)
- CEP55 (centrosomal protein 55)
- CHCHD1 (coiled-coil-helix-coiled-coil-helix domain containing 1)
- CIT (citron rho-interacting serine/threonine kinase)
- CLCN5 (Cl-/H+ antiporter 5)
- CLK1 (CDC like kinase 1)
- CLK4 (CDC like kinase 4)
- CNTLN (centlein)
- CNTRL (centriolin)
- COL2A1 (collagen type II alpha 1 chain)
- CRLF1 (cytokine receptor like factor 1)
- CTSV (cathepsin V)
- CUTA (cutA divalent cation tolerance homolog)
- CYP1A1 (cytochrome P450 family 1 subfamily A member 1)
- DCAF16 (DDB1 and CUL4 associated factor 16)
- DCAF4 (DDB1 and CUL4 associated factor 4)
- DHFR (dihydrofolate reductase)
- DNAH5 (dynein axonemal heavy chain 5)
- DTL (denticleless E3 ubiquitin protein ligase adapter)
- ECT2 (epithelial cell transforming 2)
- EEF1A1 (eukaryotic translation elongation factor 1 alpha 1)
- EFCAB14 (EF-hand calcium binding domain 14)
- ELAC1 (elaC ribonuclease Z 1)
- EMG1 (EMG1 N1-specific pseudouridine methyltransferase)
- EML3 (EMAP like 3)
- ERI1 (exoribonuclease 1)
- ESCO2 (establishment of sister chromatid cohesion N-acetyltransferase 2)
- F13A1 (coagulation factor XIII A chain)
- FAM174A (family with sequence similarity 174 member A)
- FANCA (FA complementation group A)
- FARP2 (FERM, ARH/RhoGEF and pleckstrin domain protein 2)
- FBXW4 (F-box and WD repeat domain containing 4)
- FCF1 (FCF1 rRNA-processing protein)
- FDXR (ferredoxin reductase)
- FICD (FIC domain protein adenylyltransferase)
- FN1 (fibronectin 1)
- FYTTD1 (forty-two-three domain containing 1)
- GRHL2 (grainyhead like transcription factor 2)
- H1-4 (H1.4 linker histone, cluster member)
- HBA1 (hemoglobin subunit alpha 1)
- HDAC1 (histone deacetylase 1)
- HELLS (helicase, lymphoid specific)
- HMGB3 (high mobility group box 3)
- HMMR (hyaluronan mediated motility receptor)
- HOXB8 (homeobox B8)
- HPS4 (HPS4 biogenesis of lysosomal organelles complex 3 subunit 2)
- HYKK (hydroxylysine kinase)
- IER5L (immediate early response 5 like)
- IMPA2 (inositol monophosphatase 2)
- INCENP (inner centromere protein)
- KCTD5 (potassium channel tetramerization domain containing 5)
- LIMCH1 (LIM and calponin homology domains 1)
- LRRC7 (leucine rich repeat containing 7)
- LYST (lysosomal trafficking regulator)
- MAFF (MAF bZIP transcription factor F)
- MARCKS (myristoylated alanine rich protein kinase C substrate)
- MCM5 (minichromosome maintenance complex component 5)
- MDK (midkine)
- MRPS24 (mitochondrial ribosomal protein S24)
- MSX1 (msh homeobox 1)
- MUTYH (mutY DNA glycosylase)
- MYH6 (myosin heavy chain 6)
- NDUFB8 (NADH:ubiquinone oxidoreductase subunit B8)
- NOVA2 (NOVA alternative splicing regulator 2)
- NRIP1 (nuclear receptor interacting protein 1)
- NUSAP1 (nucleolar and spindle associated protein 1)
- ODC1 (ornithine decarboxylase 1)
- OIP5 (Opa interacting protein 5)
- PAQR7 (progestin and adipoQ receptor family member 7)
- PBK (PDZ binding kinase)
- PCBP4 (poly(rC) binding protein 4)
- PCLAF (PCNA clamp associated factor)
- PDCD4 (programmed cell death 4)
- PIAS4 (protein inhibitor of activated STAT 4)
- PKN3 (protein kinase N3)
- PLBD2 (phospholipase B domain containing 2)
- POP7 (POP7 ribonuclease P/MRP subunit)
- PRIM1 (DNA primase subunit 1)
- PRKCQ (protein kinase C theta)
- PRR11 (proline rich 11)
- PWWP3A (PWWP domain containing 3A, DNA repair factor)
- RAB19 (RAB19, member RAS oncogene family)
- RAB26 (RAB26, member RAS oncogene family)
- RAD51 (RAD51 recombinase)
- RAD51AP1 (RAD51 associated protein 1)
- RAD51D (RAD51 paralog D)
- RBX1 (ring-box 1)
- RCE1 (Ras converting CAAX endopeptidase 1)
- RGL3 (ral guanine nucleotide dissociation stimulator like 3)
- RHOA (ras homolog family member A)
- RPS27A (ribosomal protein S27a)
- SCARA3 (scavenger receptor class A member 3)
- SEMA4D (semaphorin 4D)
- SINHCAF (SIN3-HDAC complex associated factor)
- SKP2 (S-phase kinase associated protein 2)
- SLC25A52 (solute carrier family 25 member 52)
- SP100 (SP100 nuclear body protein)
- SPRYD3 (SPRY domain containing 3)
- TEDC1 (tubulin epsilon and delta complex 1)
- TGFB1I1 (transforming growth factor beta 1 induced transcript 1)
- TMED3 (transmembrane p24 trafficking protein 3)
- TOP2A (DNA topoisomerase II alpha)
- TP73 (tumor protein p73)
- UBE2E3 (ubiquitin conjugating enzyme E2 E3)
- UCK1 (uridine-cytidine kinase 1)
- WDHD1 (WD repeat and HMG-box DNA binding protein 1)
- WDR76 (WD repeat domain 76)
- ZDHHC23 (zDHHC palmitoyltransferase 23)
- ZFAT (zinc finger and AT-hook domain containing)
- ZNF12 (zinc finger protein 12)
- ZNF146 (zinc finger protein 146)
- ZNF317 (zinc finger protein 317)
- ZNF367 (zinc finger protein 367)
- ZNF664 (zinc finger protein 664)

Down-regulated or lower (146):
ABRACL, ADGRE2, ANKRD40, ARG2, ASAH1, AXIN1, B2M, BAG3, BCL10, BLOC1S3, BTBD9, CALB2, CARHSP1, CCND3, CD2BP2, CD58, CDA, CETN3, CHAC1, CHP1, CHURC1, COA6, COL14A1, CRELD2, CRIP2,
CSTB, CSTF2T, DALRD3, DBNL, DDAH2, DFFA, EGR1, EPS15L1, FAM171B, FKBP14, FKBPL, FTH1, FTL, FURIN, GALNS, GINM1, GMFB, HEBP2, HPCAL1, HPCAL4, HSPB1, IFT43, IGBP1, IKBKG, IRGQ,
JPT1, KITLG, LAMA3, LAMB3, LAMC2, LIFR, LRP10, LYSMD2, LZIC, MCOLN1, MDM2, MED8, METAP1D, MT1X, MYO3A, NAA38, NAAA, NABP1, NAXE, NCKAP5L, NDUFV2, NHEJ1, NKAP, NQO2, NR4A2,
NSFL1C, OPTN, OTC, PBDC1, PDCD5, PDRG1, PER2, PGRMC1, PIP, PLAUR, PLEKHG4, POLR1D, PPIE, PPP1R14B, PPP1R2B, PSAP, PSME1, PXN, QTMAN, RABEP1, RAD23A, RAD23B, RCN1, RNF126, RNF139,
RTRAF, S100A16, SESN2, SF3B4, SFN, SH2D5, SLC16A6, SLC22A5, SLC25A39, SOD1, SRXN1, SS18L1, STMN1, STMN2, TACSTD2, TAF10, TANK, TERF2IP, TIPIN, TMOD3, TMTC2, TMUB1, TNFRSF10D, TOB1, TPM3,
TPM4, TPT1, TSC22D4, TSSC4, UBAP1, UBE2A, UBE2G1, UBE2N, UBE2NL, UBXN7, UNC13A, VPS37A, VSNL1, WSB1, WTAP, YAP1, ZBED1, ZC3H6, ZDHHC9, ZNF675, ZYX
